GSE151782_1_v_5_aim2_mouse
Mus musculus (genes given as human orthologs), Harmonizome dataset RummaGEO Gene Perturbation Signatures

wt 3h strain background c57bl6 /variation stimulation anti cd3/cd28 spleen cd4+ cells vs aim2 / 24h strain background c57bl6 /variation stimulation anti cd3/cd28 spleen cd4+ cells ko (RummaGEO, )

Study: GSE151782
Link: https://rummageo.com/term-search?q=GSE151782
Set type: gene perturbation
Association: gene-gene perturbation associations by differential expression of genes across RNA-seq samples from NCBI GEO
Measurement: gene expression by RNA-seq

Decreased expression (1468):
CHD1, PER1, SDCBP, MOBP, YPEL5, S1PR1, OSTM1, ZFYVE27, DCLRE1C, SMURF1, GFRA1, LRRC8D, CD274, DIP2B, ZER1, CACNA1B, NSUN6, ABCF3, GABPB1, STX5, PRDM2, RPS27A, DCUN1D4, SHF, MTMR12,
KRIT1, IGSF3, DDX5, TOB1, CD2, MLXIP, ATXN7, ZC3H6, OS9, ARL8A, ABCD4, TINF2, ARMC7, PTPN22, RNF214, PTPRN, ACOX3, FAM131A, ZEB1, EP300, WDR97, RNF215, RNF122, MMP15, FASLG,
TSC22D3, HSPA1A, SH2D2A, ABCA7, TMEM94, ZFAND2B, RSRC2, HSD11B1, ARHGEF1, MATN1, STXBP3, FYB1, FBRSL1, LAPTM5, ARID4B, FAM120B, GMIP, CANT1, SLC49A4, NDEL1, HIF1AN, CYTH2, UBAP1, PTPDC1, NAGA,
TAX1BP1, EHD3, SHC1, USP33, B4GALT7, TPRA1, GPR183, MARCHF9, GCH1, EVX1, PTTG1IP, FLCN, MAML3, MON1A, LLGL1, CYP2S1, ZFP36, C3orf70, USP22, PPIL4, VSIR, TYK2, HBP1, PCMTD2, NARF,
SETD2, ST3GAL6, PNPLA8, TRAF3IP3, RIC1, DCAF8, CDKN1B, GPS2, EGR1, MYO9A, CGGBP1, MCOLN1, SH3KBP1, PAPOLG, DENND1C, OSBPL5, KLHL26, TAPT1, SKI, TBC1D9B, ST8SIA3, HOMER1, RBSN, ARAP2, IGF2R,
ANXA5, CDHR1, ITPKC, ARHGAP25, HECTD1, OSBPL7, KLF2, FRS3, NXF1, SMAD7, SOS1, RNF19A, SLC37A3, TTYH3, ARHGEF10, ULK3, STK38, KLHL24, TSPAN14, KLHL28, RFX5, SLC35D2, ZBTB22, TLK2, ZNF445,
SIK3, FAAH, FBXO28, AFF1, CREM, CREBBP, PRDM11, PPP1R37, ZNF687, TIPARP, NR1H2, SESN3, ALS2CL, ULK1, FAM107B, VPS37A, FRAT2, USP38, ABCC1, TDRP, CHFR, ZFP14, JUN, HEATR6, RALGPS1,
RANBP10, TTC17, NR4A3, PICALM, RAB2B, H2AC19, MED15, PARP4, YTHDF3, PPP6R2, JAK1, HINFP, HPS3, HLA-DOB, STAT4, RGS2, ADORA2A, NECAP1, N4BP2L1, BTG2, TBC1D10A, KLF12, ELAPOR1, SMTN, GIT2,
NLGN1, AMFR, TRIP4, MBTD1, TMUB1, RAB11FIP2, STK17B, IL36R, MAP1LC3B, DVL3, GBA1, KRABD3, TMEM87B, SUCO, CABLES2, ST6GAL1, INPP5D, ZNF608, MGAT5, ZBTB24, XPC, SELE, STRADB, TCN2, PLEKHM1,
IER5, GIMAP8, TSPYL1, NCOA2, FHIP2B, TACC1, FOXD2, WDR45, PLCXD2, CHD3, KANSL1L, CASZ1, ATG12, KLHL36, G0S2, SNX4, BRAF, WDTC1, PHF3, ZNF263, OR2D2, CBX7, KCNH6, FANCC, SARAF,
ASXL1, ESCO1, ZFP36L1, PCMTD1, RAPGEF2, URGCP, IL7R, LIPA, PRKAR1A, ADAR, STAU1, ARNT, FRMD4B, PLD3, LLGL2, RIC8A, MAT2B, PITPNC1, IRAK4, TNFAIP3, FEZ2, AMN1, CAST, RNF114, FAS,
DCAF5, TRIM26, DDB2, IL16, SYF2, CREBRF, NKX2-3, RUFY2, ABCC5, ZNF260, TNRC6A, ACVR2A, ZNF655, MAFF, ZNF740, RNF145, RASGEF1A, ZDHHC17, GPR155, CYP4V2, AGAP2, CLK2, ZHX2, FMO1, PGAP6,
USP19, DMTF1, CBLB, LATS2, HDAC4, EPHX1, STX6, DEDD2, TRPS1, TCTA, CD40LG, ARIH2, ANKRD11, LYSMD3, TRIM11, PDK2, PIGV, YTHDC1, MSL2, TP53INP2, SUOX, ZBTB48, TFE3, NRBP1, ZSCAN29,
CDK11B, IDNK, REL, USP35, SPTLC2, IRF7, CNOT12, RERE, GPATCH2L, LPXN, CNOT4, CIC, MTMR10, IGF1R, RBM48, POGK, ANKS3, HBS1L, ZSWIM4, KDSR, RFXANK, RASA2, RIOK1, TOM1L2, KCTD18,
ARHGEF11, TRAF1, ANKZF1, ZNF18, SIPA1L2, TK2, ZNF513, RHOH, DNAJC5, VOPP1, SELL, CLK3, TOP3B, NFKBIZ, CYB561A3, ZDHHC9, MTMR6, CENATAC, TAB3, ASIC1, IP6K1, SERINC5, MAP4K2, FBXO32, SUN2,
FBXL5, HIVEP1, ZNF397, PIK3R5, IPCEF1, ZDHHC20, AMBRA1, MAP3K5, ASAH1, CXXC1, PAN3, SETD1B, CERS4, UBR4, SMG1, AREG, GPCPD1, HEATR5A, GRIPAP1, IRS2, SNX33, AGO3, FOSB, TXNIP, ZFHX2,
CENPT, SQSTM1, LRIG1, COL18A1, TAGAP, ATG4B, ALKBH4, ZZEF1, SLC4A2, PRR14, CBARP, APPL2, MYSM1, STAT6, GPR132, STK25, RAB20, SLC12A7, TRIB2, FBXO11, MARCHF7, CEP120, REN, SMARCA2, JAK2,
NAPG, FHOD1, MADD, STAT3, QSOX1, COG4, FKBP15, FNBP4, NSG2, SNX32, WDFY1, CLCF1, HERPUD2, KDM5B, KLF6, NEURL3, PUM1, EDRF1, LNPEP, CHD2, PPP1R21, GATA4, RTP4, TNKS2, CYTIP,
KMT2D, APBB3, WDR37, WIPF2, ASB13, USP6NL, RASL10A, SPECC1L, SLC26A2, VPS9D1, SELENOP, SLC9A8, LENG9, HPS5, CRY1, PIK3IP1, IKBKE, STXBP2, MAF1, IL18R1, ZFYVE1, DENND4A, OSBPL9, RIPOR2, RESF1,
B3GNT8, OGA, MON1B, WWP2, PTPRC, BRPF1, FOXO1, ELF1, LEMD3, SNX14, PLEKHA5, LTBP1, MIB2, JUNB, SRGN, ZNRF2, YPEL3, ING4, AGRN, FOXO4, KLF4, ORAI2, KCTD12, WDR26, PLEKHM2,
SIRT1, RASAL3, CDK17, BSDC1, FOXJ1, NR6A1, RSF1, DDX17, NREP, CREBZF, JMJD1C, AFAP1, BRIP1, MEF2D, MYO16, SH3GL1, MTURN, IRF2, VPS4A, CHD7, MYNN, ZGPAT, ABTB1, FNDC9, SNX20,
SLC15A5, NR4A2, RBM18, BCAS3, PNPLA7, ATP2B1, OSTF1, STIM2, SMOX, LGALS8, SLC12A6, SAMD9L, DGKQ, DNAJB4, AP3D1, CREBL2, BLCAP, EML5, TRIM39, ICAM1, NDRG1, KDM3B, RGMB, SASH1, LTO1,
GSE1, CCPG1, KMT5B, GOLGA4, TSC22D2, SLC30A1, BNIP3L, ZNF628, ATXN1L, VRK3, VGLL4, DLGAP4, WHAMM, MBNL1, ARL4C, ERN1, R3HCC1L, PHC1, NMI, TCP11L2, SLC25A36, SHKBP1, KDM4B, SLC30A9, CERT1,
TAB2, AKT3, TANK, ELL, CLCN4, SNTB1, RMC1, MLLT10, FGD6, RORA, WDFY2, LRAT, PGAP1, HAS2, RAB3IP, ZSCAN2, UBE3B, CARD6, EPC2, PI4K2A, DCAF6, DOP1B, GPAT3, PCIF1, TMF1,
AKIRIN1, PNRC2, PGLYRP2, SPATA2L, RFLNB, SGK1, RNF185, CCNDBP1, FRAT1, SLC38A9, ITM2B, PRMT2, PHACTR3, ATRN, ICE1, FGD3, DUSP10, PARP8, ATF7IP, PLEKHA1, BAZ2A, SEZ6L2, MECP2, F2RL1, DNAI7,
KREMEN1, FZD4, E4F1, RELCH, TNRC6C, TMEM50B, TTC5, RAB11FIP3, CAMK2D, VPS11, RGS11, CR1L, ZNRF1, AIG1, MAP3K1, PFKFB4, ADIPOR2, SGMS1, CTDSP1, SMIM14, HACE1, CACNA2D4, CAPN1, JAKMIP2, SMAP2,
STRIP1, ZMYND11, ASH1L, FCHSD1, CYBC1, EML1, NF1, ATAT1, HSPA4L, DENND5A, HELZ2, SGPL1, ATP9B, ZC3H3, CHD6, TMEM167B, ABHD2, SELENOO, SLAMF1, GOLGA2, TAF4B, TRPC4AP, SUPT20H, TMEM63A, WDR13,
XDH, NMRK1, PHETA1, ARID5B, UBE2D1, TET2, DNAJC16, TP53INP1, ZNF654, ZFAND6, ZMYM2, CTNS, NBR1, TCP11, PDE8A, EXOC1, THEMIS, S1PR4, TMEM140, SIDT2, SYVN1, EFNB2, YIPF3, IP6K2, SYAP1,
ZBTB33, ARID4A, CRY2, GPR107, YPEL1, SH3BP5, SPATA6, RBM39, CPEB2, CDIP1, ZBTB11, DDX6, ABCG1, PHLPP1, MEGF11, BTG1, MED13, ELF2, SOCS4, TTC14, C2orf68, PBXIP1, SLK, MFSD6, RBM5,
ANKRD12, ZBTB4, RETREG1, GOLGB1, BMAL1, XKRX, DDHD2, LMBR1L, RARA, SLCO6A1, KDM2A, CRBN, HSD17B11, ITSN2, HTRA3, CSNK1D, CATSPERB, PHF21A, EZH1, TTC28, VAMP1, IZUMO4, CRTC2, KDM1A, SIAH3,
RNF167, PLEKHG2, SYNE2, NATD1, NR3C1, MAP3K14, KDM7A, SLC18A1, KLC4, VMAC, ROCK1, PPP1R3F, HECA, GOLGA1, SFSWAP, CRTC3, MED13L, KIFC2, BMPR2, ITGA4, ZNF384, PNPLA6, TAF8, DNAAF9, LMBRD1,
SH2B1, IKZF4, MICALL1, UBR2, GRAMD2B, SNX13, SON, AKAP13, SMUG1, RB1, KMT2B, DYNLT5, FOXJ3, MRTFA, C1orf198, ESYT2, NLRC5, CDS2, MARCHF3, EME2, MARF1, SLC15A2, MYORG, NACAD, RNF123,
RNF103, PALM3, VAMP2, SERTAD3, TEX29, HACL2, KIF13B, ATP13A2, ZNF217, FNDC3A, CLCN6, AZIN2, KLF13, C19orf12, USP11, MEF2A, LPIN1, S100PBP, ENDOV, MBD1, AICDA, KMT2E, DUSP1, VPS33B, GPR171,
RAB40C, PRICKLE3, FAM117B, UBL3, FLII, MAP1LC3A, DSTYK, TAFAZZIN, ADK, ODC1, BICRA, TMEM71, UBP1, TEF, WBP2, NFKBIA, KHNYN, ZFC3H1, DNAJC12, ACTRT3, CAMTA2, C11orf68, ERLEC1, TAF7, GCC1,
BRWD1, BRD2, RASA3, SBF1, ARRB1, MIER3, KANSL1, SZT2, CASTOR1, CYTH1, ZNF597, KIF1B, SPRYD3, ZNF518A, ATP6V1D, BIRC2, C8orf58, MEX3B, TMEM127, PGPEP1L, SLC38A3, ANAPC2, KCTD21, ETFBKMT, CPEB4,
PEA15, SIPA1L1, TTC39B, HIVEP2, ZBTB10, SBNO2, C5orf34, SERINC1, WASL, CHPF2, GPC2, MMS19, WBP1L, TBC1D23, CPSF7, UGCG, DGAT1, ETS2, ARHGEF18, MKNK1, SYTL2, NDFIP2, TBX6, KLC2, NEIL1,
SS18, BCL6, MIA3, PLCG1, IL6ST, SLC41A1, ENPP1, TRH, ZNF394, CTDSP2, FHIP2A, NIPBL, TGFBR2, AXIN2, ICOS, APOC1, PREX1, IL17RA, CILP, DOK4, MAN2B1, KDM6B, LOC124904660, CCDC28A, ELOVL5,
IFFO1, OTUD5, TBK1, ACCS, CD53, PXN, ARL5B, PPP2R5E, RASA1, USP32, CIZ1, TBC1D17, ZNF865, PHF12, INPP5A, PCSK7, ADD3, TMEM234, BET1L, KIF3C, AP5Z1, FAM76A, ZNF236, ESPN, NUDT16,
TMEM123, ZNF180, CYTH3, LAPTM4B, ELAVL3, CD247, DZIP1, MOB3C, L1CAM, CDC42EP1, PTPN23, MSN, ACBD5, PELI1, MAPK7, PER2, SNRK, GNPDA2, SP4, ATXN7L3B, LY6G6C, ARHGAP31, SMAD4, USP28, LONRF1,
RABEP2, TRIM21, PLAGL1, COX7A2L, PINK1, OR52D1, SKIL, GDPD3, SEC16A, RNF166, TPRG1L, MGRN1, TMEM59, PECAM1, PCNX1, HAPLN3, MAPKBP1, CFLAR, DCP1B, FBRS, DENND4B, TBC1D2B, MNT, ZFYVE26, NHLRC3,
CRK, SEMA7A, TUT7, PIAS1, UTRN, DNAJB9, MIDEAS, RSBN1L, PHF20L1, CERK, FOSL2, DCTN4, SQOR, GPRC5B, BRD1, CDKN2AIP, ST8SIA4, CLK1, UNC45A, CSRNP1, LRCH1, FMO5, MXD4, TRIM62, SS18L1,
TMEM184B, FAM234A, VPS37B, KCNIP2, TOB2, WDR81, TRIB1, RNF111, PRKCH, IRF1, ARHGAP27, C6orf120, PHF1, CYB561D1, EMSY, ZNF777, ERBIN, ZC3H11A, NOP53, LHX1, HGS, TSC1, RHOB, BRAP, SFXN3,
RUNDC1, ZSWIM6, CDK16, TBC1D20, GLS, NCK1, GMEB2, PPP4R1, RNPEPL1, PTBP3, FCHO2, RNF125, CCDC88C, TECPR1, NCSTN, SHISA5, TMEM63B, SERTAD2, MAU2, PDP1, INSR, C6orf62, HCST, DOCK11, XYLT1,
XPR1, PAK1, STARD3, NKTR, GRAMD1A, RNF13, HOMEZ, OR51A7, SLC12A9, APC, HTR1B, APLP2, OR51S1, LEMD2, KHDC4, KCTD2, TMBIM6, WDR44, ROBO1, VPS16, ZBTB2, FBXL20, ZC3H12A, ZFYVE16, ATG13,
ZC3HAV1, NR1D2, RNF44, ABI1, NEK9, PLD2, MARCO, ZNF292, RASGRP2, FYN, PALM2AKAP2, PNRC1, RSBN1, OTUD7A, EPS15L1, TRIM41, VPS37C, TBC1D22B, TOGARAM1, TXLNG, CALCOCO1, TNFRSF25, TBC1D8B, IFNGR1, PRDM15,
SAXO5, ETV3, TLE4, PRKAB2, B4GALT3, DHRS3, ARRDC3, CCNI, USP27X, ANTXR2, RAMP3, USP3, AGTPBP1, MARK2, INPP1, ST7L, PLEKHA2, POFUT2, KLHDC1, IKZF3, FRYL, PKD1, KAT6B, CCDC157, RELA,
BIN1, PPP2R5A, FOXJ2, NAALADL2, CCDC186, CDC37L1, ART4, ARL10, CABLES1, RB1CC1, ZNF831, DPP4, MAML1, PARP10, LNX2, PDE4D, TNFSF8, GABARAP, ZSCAN26, MPP7, AFTPH, DNASE1L2, PDE4B, BTBD9, HDAC6,
PANK4, FZD5, PRKD3, NLK, CHKB, PPP1R13B, PAN2, STAT2, ARID3B, ZNF319, TMEM106B, CCSER2, ITGA6, PPP2R5B, ATG14, SIRT7, TTC38, MYO9B, LRCH3, CNST, JMY, GOSR1, VPS13D, ETS1, RNF6,
CCDC97, CCNG2, ZFP28, JARID2, NR4A1, RNF31, VEZF1, EXD2, SLU7, CDK19, LTB, PDLIM5, HERC3, RNF19B, TUBGCP4, ERRFI1, GTPBP2, AMMECR1L, ZDHHC18, LENG8, AP3M2, NDNF, GPBP1L1, SUSD6, CPLANE1,
TPBGL, P4HA1, NUMB, RYBP, RBMS1, GCLC, BRD10, RAB3GAP1, LETM2, ZBTB49, CDK13, HOXB9, ITPKB, UHRF2, BCLAF3, TNIP2, FBXL12, WNK1, DMAC2, YPEL2, ZSWIM8, KIF21B, DYRK1B, ARHGAP15, REST,
PPP1R16B, PEX5, PIM1, NIPAL3, RICTOR, RAB26, NPTX1, SLAMF7, MXI1, PAIP2, TAP1, PIP4K2A, POU6F1, ATP2B4, GIGYF1, MON2, SNX18, WIPI2, CIRSR, DIO3, KBTBD2, MYH7, KIDINS220, ATG16L2, CUX1,
GADD45B, RAB11B, KDM3A, AKNA, CAMK4, OGT, SUGP2, AKAP8L, DUSP29, CASP9, TBC1D25, TWF1, TMX4, PDE9A, GNA13, PPP1R15A, RNF146, COQ8A, MAP4K4, MKRN1, SLC30A7, RELB, GBA2, GC, SEC62,
CHMP1B, INPP5E, ATG2A, BCKDHA, ATG9A, EPAS1, MARK4, ZNF276, GGA3, PID1, CRLF3, DNAJB2, LDLRAD4, ESS2, NFKB2, DOCK4, DOP1A, CWC25, GMFG, TMEM276, NAB1, ITGAV, NRIP1, CAPN15, TRIM24,
RLF, BCL2L11, DGKA, IKBKB, EPC1, ALKBH6, PCNX3, TEP1, TAS1R3, ELFN1, ENTREP3, ZNF317, MAP4K3, UCKL1, CDC42SE2, BRPF3, GPR108, CD7, KATNIP, TUBGCP3, RNF2, SCML4, WSB1, SLC35B3, ARFGEF1,
INPP4A, MARCHF2, GIMAP4, SECISBP2L, RAB43, TNFRSF1B, MAN1B1, BTBD7, ADRB2, PIK3CA, SLC71A1, PIP4P1, RNF38, BROX, FMNL1, SIN3B, CTSO, TGFBR3L, UBN1, TNRC18, STKLD1, MAPK8IP3, PDE2A, ACP5, KDM2B,
MVP, SUN1, MAST4, RALGAPB, KANSL3, PARP6, SMIM18, ARSA, PPARD, DHX57, INO80D, RRAD, KBTBD11, FILIP1L, RNF40, DYRK2, SLC26A1, ZNF221, SAFB2, IST1, RABAC1, PARP14, TRIM3, RETREG3, RAB5B,
ZNF212, EDNRA, MYLIP, LRIG2, MROH1, RIGI, TGIF1, FAM114A2, UNKL, TMIE, IFNAR1, INPP5K, SLC35F6, NCOA1, FAM13B, CORO7, TBC1D30, FOS, SF3B1, CIRBP, FCSK, APAF1, GPR18, ZFAND3, GRAMD4,
N4BP1, KMT2A, ZBTB21, IFNAR2, ZNF287, SOCS3, HDHD5, CTPS2, DCAF11, KLHL6, ATG16L1, TAP2, ZNF746, SKAP1, ARHGAP12, GDI1, IRF9, NFRKB, FIBP, SPAG9, ARHGEF3, TRIM14, SMG6, RAP2C, TCF25,
SNX17, USE1, SPNS1, RGS9, KLF3, SKIC2, PPFIA1, SV2A, ITPR3, H2AC25, SLTM, STAT5B, EDC4, RAB19, ASIC3, ZFP36L2, RC3H2, TMEM121B
